Gene set: Colorectal Tumors Wild-Type Nlrp12 GSE149769 1
Species: Mus musculus
Database: Enrichr library RNAseq Automatic GEO Signatures Mouse
Study: GSE149769
Set type: genes differentially expressed between conditions of a GEO RNA-seq study

Up-regulated or higher (250):
2510009E07Rik Abca1 Abcc4 Adam12 Adamts12 Adamts7 Adamts9 Amot Aox4 Apcdd1 Aqr Arhgef2 Arhgef26 Arsi Aspa Atp10a Atp11a Atp13a2 B230219D22Rik Baz1a Bcl7a Bcl9l Bltp3a Bmp7 C2
Camsap2 Cbx2 Ccar1 Ccdc125 Ccdc141 Ccdc3 Cd276 Cdc42ep1 Celsr1 Cep112 Cep78 Chil3 Chrnb1 Chst11 Col18a1 Cp Creb3l2 Crem Csf1 Csnk1e Cul7 Cxcl14 Dbn1 Ddah2 Ddit4
Dhx15 Dhx9 Dkk2 Dlg5 Dll4 Dnajc6 Dock7 Dok7 Dph6 Dtx4 Dusp4 Ecscr Ehmt1 Elp2 Entpd3 Epb41l2 Epb41l5 Ephb6 Ern1 Esyt3 Ets2 Etv6 Exoc4 Ext1 Extl1
Fam222a Farp1 Fasn Fbxo10 Fbxo21 Fcgr1 Fermt1 Fes Fmnl2 Focad Gbp9 Gpld1 Gsdma Gtf2e1 Gtf2i Habp2 Hdac7 Homer3 Iars1 Il17rd Ilf3 Inhba Irs1 Itih6 Jakmip3
Kcnu1 Kif26b Knop1 Lama1 Lama5 Lamp2 Ldb1 Lfng Lrrc45 Lrrk1 Ltbp1 Ltv1 Man2a1 Map4k4 Mbtd1 Mex3b Mex3d Mims2 Mmp10 Mmp12 Mmp8 Morc2a Mpzl2 Muc6 Napepld
Nav1 Nebl Nemf Nfe2l3 Nhsl1 Nlgn2 Nlk Notch1 Npat Nuak1 Nup188 Padi4 Paics Pald1 Patz1 Pcdh19 Pcdhgc3 Pdgfrl Pdik1l Phf21b Phlda1 Phldb2 Pitpnc1 Pitrm1 Plat
Pld3 Plekhg5 Plxna1 Plxnb1 Polr2a Pou6f1 Ppip5k2 Pprc1 Prex2 Prr12 Prrc2b Ptpre Ptpro Ptprz1 Pxdn Rai1 Rbm20 Rcor2 Rere Rnf111 Rnf122 Rnf180 Rnf43 Robo1 S1pr2
Scube1 Sema3f Sema4c Septin8 Sh3bp2 Sinhcaf Six4 Slc16a10 Slc18a1 Slc20a2 Slc29a3 Slc41a1 Slc43a2 Slc44a2 Slc6a12 Slc6a9 Slc7a8 Slc9a4 Smarcad1 Sorcs2 Sox21 Spaca6 Spsb1 Sptbn2 Srgap2
Stxbp1 Sulf1 Sypl1 Tanc1 Tcaf2 Tcf12 Tcf4 Tgif2 Tle3 Tmeff1 Tmem131l Tmem132a Tmem184c Tnfrsf11b Tnfrsf19 Tnfsf18 Tns3 Trim33 Trp53 Tspan12 Tspan5 Ttc21b Ttf2 Ttll4 Tulp3
Twsg1 Ube2e2 Unc13b Vangl2 Vgll4 Vopp1 Wdr19 Wdr6 Wnt5a Xpo5 Xpot Xrn2 Zc3hav1l Zdhhc14 Zdhhc15 Zfp146 Zfp184 Zfp266 Zfp518b Zfp609 Zfp61 Zfp647 Zfp664 Zfta Zmym2

Down-regulated or lower (250):
Pcsk2, Entrep1, Cryl1, Uqcrfs1, Fuom, Arl1, Hadh, Marveld1, Pde3a, Slc8a3, Dgkh, Ablim2, Mtrnr2l7, Mxd1, Acacb, Suclg2, Pde5a, Pycard, Zdhhc7, B3gnt2, Ca2, Tcea3, Cdx1, Adap1, Arl4d,
1500009L16Rik, Bag2, Klhl23, Rhot2, Atg4d, Nqo1, Bche, Pfkp, Itpk1, Gmds, Etfb, Cbr3, Acaa2, Pex16, Ccdc71l, Syne1, Gipc2, Gstp1, Bfar, Krt20, Btnl6, Chst4, Nudt4, Slc25a20, Gpr160,
Dusp23, Dhrs11, Pcp4l1, Slc24a3, Sord, Prkaa2, Aqp8, Ndufs7, Cpne4, Serhl, H1f2, Cmpk1, Hand1, Mgat4b, Pkdcc, Slc16a5, Decr1, Pcsk1n, Wscd2, Gucd1, Cnn1, Ppp1r14d, Aldh1b1, Ppp2r5a, Prph,
Dhcr7, Tle5, Ggt6, Gna11, Slc13a2, Htr3a, Inpp5a, Nipal1, Asrgl1, Rab4a, Ethe1, Foxp2, Aqp4, Sqor, Tnfrsf11a, Ctxn3, Atp2a3, Entpd5, Ndn, Slc67a2, Macrod2, Slc10a4, Akr1c13, Stmn3, Stard10,
Tprn, Coq5, Disp2, Nos1, Metrnl, Map1a, Akr1c12, Neurl1b, Aadac, St3gal4, Lipg, Ugt1a7c, Clec2h, Popdc2, Rbpms2, Enpep, Fabp6, Des, Pth1r, Mlycd, Micu1, Pgap4, Marchf2, Gpr15lg, Fa2h,
Sgk2, Klc4, Nherf1, Kcnc4, Ptprh, Pmp22, Tradd, Phospho1, Usp2, Btnl5-ps, Pdss1, Tsc22d4, Entpd2, Hand2, Selenbp1, Rsph3b, Muc17, Emp1, Sdhb, Msra, Gpr37l1, Srf, Gdf10, Agpat4, Pla2g3,
Etfa, Hadhb, Akap6, Acadvl, Nr5a2, Dst, Acads, Jund, Dstn, Vegfb, Rfk, Slc66a2, Psd, Tstd3, Fahd1, Entpd6, Slc17a9, Ephx2, Slc27a4, Apob, Mob2, Ppfia3, Sox10, Pgm2, Trnp1,
Sap30l, Acer1, Nrxn2, Pde2a, Fam3b, Pxmp4, Mgst3, Slc35a1, Anks4b, Cisd1, Ugp2, Acat1, Clrn3, Ehbp1l1, Cpe, Tubal3, Hpgd, Ckb, Urgcp, Vdac3, Ca4, Il17rc, Mkrn1, Pla2g5, Tmem41a,
Mpi, Sack1e, Chchd10, Abcb6, Mep1b, Serpinb6a, Qdpr, Slc16a1, Slc68a1, Ppa2, Chp2, Kcnk3, Clca4a, Ech1, St3gal3, Cmbl, Echs1, Nlrp6, Cox4i1, Ca9, Gpi1, Fam234a, Zfp641, Mapk3, Tmem238l,
Ppp1r12c, Npepl1, Bdh1, Coro2a, Klf4, Slc9a2, Tbxa2r, Gstt3, Rorc, Esrra, Syp, Bmal1, Sntg2, Aldh1a1, Adtrp, Itga7, Dact3, Lims2, Foxd3, Kcnd3, Mapre3, Guca2a, Sobp, Maoa, Tom1l2
